# 9hr gentamicin

Organism: Rattus norvegicus
Source: Enrichr library TG GATES 2020
Set type: genes differentially expressed in rat or human cells and tissues after a compound
Resource: https://toxico.nibiohn.go.jp/english/

Genes (89):
- Vegfb (vascular endothelial growth factor B)
- LOC100912093
- Eml4 (EMAP like 4)
- Prim2 (DNA primase subunit 2)
- Il1r1 (interleukin 1 receptor type 1)
- Hacd1 (3-hydroxyacyl-CoA dehydratase 1)
- F8 (coagulation factor VIII)
- Bhlha15 (basic helix-loop-helix family, member a15)
- Dhfr (dihydrofolate reductase)
- Per3 (period circadian regulator 3)
- Nampt (nicotinamide phosphoribosyltransferase)
- LOC100912622
- Prmt2ip (PRMT2 interacting protein)
- Zeb2 (zinc finger E-box binding homeobox 2)
- Lpin1 (lipin 1)
- Rnf39 (ring finger protein 39)
- P2rx7 (purinergic receptor P2X 7)
- Tec (tec protein tyrosine kinase)
- Pcdh18 (protocadherin 18)
- Mid1ip1 (MID1 interacting protein 1)
- Junb (JunB proto-oncogene, AP-1 transcription factor subunit)
- Zfp207 (zinc finger protein 207)
- Dusp6 (dual specificity phosphatase 6)
- Spring1 (SREBF pathway regulator in golgi 1)
- Insig2 (insulin induced gene 2)
- Prkci (protein kinase C, iota)
- Epb41 (erythrocyte membrane protein band 4.1)
- Dpm1 (dolichyl-phosphate mannosyltransferase subunit 1, catalytic)
- Znrf1 (zinc and ring finger 1)
- Tnfaip2 (TNF alpha induced protein 2)
- Sltm (SAFB-like, transcription modulator)
- Ankrd11 (ankyrin repeat domain 11)
- Setd5 (SET domain containing 5)
- Kank1 (KN motif and ankyrin repeat domains 1)
- Ier2 (immediate early response 2)
- Klf10 (KLF transcription factor 10)
- Bcar3 (BCAR3 adaptor protein, NSP family member)
- Gata6 (GATA binding protein 6)
- Rtn4ip1 (reticulon 4 interacting protein 1)
- Ablim3 (actin binding LIM protein family, member 3)
- LOC102555400
- Cxxc5 (CXXC finger protein 5)
- Hnrnpu (heterogeneous nuclear ribonucleoprotein U)
- Nfat5 (nuclear factor of activated T-cells 5)
- Wnk1 (WNK lysine deficient protein kinase 1)
- Rfx7 (regulatory factor X, 7)
- Tmem163 (transmembrane protein 163)
- Pdgfrb (platelet derived growth factor receptor beta)
- Zfp354a (zinc finger protein 354A)
- Raph1 (Ras association (RalGDS/AF-6) and pleckstrin homology domains 1)
- Hdc (histidine decarboxylase)
- Slc24a2 (solute carrier family 24 member 2)
- C18h18orf54 (similar to human chromosome 18 open reading frame 54)
- Tnrc6a (trinucleotide repeat containing adaptor 6A)
- Osgin1 (oxidative stress induced growth inhibitor 1)
- Rnf125 (ring finger protein 125)
- Polg2 (DNA polymerase gamma 2, accessory subunit)
- Pabpn1 (poly(A) binding protein, nuclear 1)
- Retsat (retinol saturase)
- Mfsd2a (MFSD2 lysolipid transporter A, lysophospholipid)
- Wsb1 (WD repeat and SOCS box-containing 1)
- Trmt61a (tRNA methyltransferase 61A)
- Akap8l (A-kinase anchoring protein 8 like)
- Abcb1a (ATP binding cassette subfamily B member 1A)
- Il1b (interleukin 1 beta)
- Clk1 (CDC-like kinase 1)
- Rsrp1 (arginine and serine rich protein 1)
- Zfp292 (zinc finger protein 292)
- LOC102554026 (uncharacterized LOC102554026)
- Klf3 (KLF transcription factor 3)
- Plpp4 (phospholipid phosphatase 4)
- Pafah1b1 (platelet-activating factor acetylhydrolase 1b, regulatory subunit 1)
- Gck (glucokinase)
- Snx33 (sorting nexin 33)
- Chka (choline kinase alpha)
- Zfc3h1 (zinc finger, C3H1-type containing)
- Midn (midnolin)
- Rtp3 (receptor (chemosensory) transporter protein 3)
- Pla2g10 (phospholipase A2, group X)
- Cgn (cingulin)
- Dusp1 (dual specificity phosphatase 1)
- Tspyl4 (TSPY-like 4)
- Zfp68 (zinc finger protein 68)
- Dtx4 (deltex E3 ubiquitin ligase 4)
- Alas1 (5'-aminolevulinate synthase 1)
- Rbm5 (RNA binding motif protein 5)
- Itsn2 (intersectin 2)
- Nemf (nuclear export mediator factor)
- Dnajb9 (DnaJ heat shock protein family (Hsp40) member B9)
